# triptolide GSE28662 mcf7:291

Organism: Homo sapiens
Source: Enrichr library MCF7 Perturbations from GEO
Set type: genes differentially expressed in MCF7 cells after a perturbation
Resource: http://www.ncbi.nlm.nih.gov/geo/

Up-regulated or higher (34):
EMC9, USP11, METRN, SNX6, ELP5, PLGRKT, CST3, LOC728210, MAGT1, CORO1B, ALDOC, HBG2, WBP2, HTRA1, ERMP1, TMEM160, ANAPC15, HBA2, PDSS2, G6PD, ITFG1, OGDH, BACE2, ASL, EVL,
MYBL2, GNG12, YBX2, SLC25A1, HSD17B8, NT5DC2, DBNDD1, ACSS3, SCAMP3

Down-regulated or lower (566):
ABL1, ABRAXAS2, ABT1, ADNP, ADNP2, ADO, AHR, AKAP8, ALKBH1, AMD1, AMIGO2, AMOTL2, ANKHD1-EIF4EBP3, ANKRD17, ANKRD46, ANKRD49, ARF6, ARHGAP29, ARHGEF7, ARID4A, ARID4B, ARID5B, ARL4A, ARMCX6, ASPM,
ATF4, ATG101, ATG14, ATXN7L3B, AUNIP, AURKA, AVPI1, B3GNT1, BAG2, BAG5, BAMBI, BANP, BARD1, BBS10, BCL10, BCL6, BICRAL, BIRC2, BLCAP, BLM, BMPR1A, BOLA1, BORA, BRD2, BRIX1,
BRWD1, BTAF1, BTG1, BTN2A1, BYSL, C1orf174, C2orf42, C6orf120, CASP8AP2, CBLL1, CCDC59, CCNA2, CCNE1, CCNE2, CCNG2, CCNL1, CCP110, CDC42SE1, CDCA4, CDK1, CDK17, CDK7, CDK8, CDKN1B, CDR2,
CDYL, CEBPB, CEBPG, CEBPZ, CENPA, CENPC, CENPE, CEP350, CEP76, CFDP1, CGRRF1, CHD1, CHST15, CHSY1, CKS2, CLK2, CLK4, CLP1, CNOT2, COA7, COIL, CPSF7, CRKL, CROCCP2, CSNK1D,
CSTF1, CSTF2T, CTCF, CYP1A1, CYP1B1, CYREN, DBF4, DCLRE1A, DCLRE1B, DDIT4, DEPDC1, DKK1, DNAAF2, DNAJB1, DNAJB9, DOLK, DPF2, DTL, DTWD1, DUSP11, DUSP14, DYRK1A, DYRK2, E2F3, E2F6,
E2F8, EED, EFNA1, EFNA4, EIF1B, EIF2AK3, EIF4A2, EIF4ENIF1, EIF5, ELF1, ELF2, EOLA1, ESPL1, ESRP2, F8A1, FADD, FAM13B, FAM53C, FANCF, FASTKD3, FASTKD5, FBXL12, FBXL14, FBXO28, FBXO34,
FBXO5, FEM1B, FNBP1L, FNBP4, FOXA1, FRAT2, FZD5, GABPB1, GATA3, GCC1, GEMIN4, GEMIN6, GGNBP2, GIN1, GMNN, GOLPH3, GOLPH3L, GPATCH2, GRHL2, GTF2B, GTF2E1, GTF2H2B, GTF2H2C, GTF2I, GTF3C4,
GUSBP1, H4C3, HAUS3, HEATR6, HERPUD1, HILPDA, HIVEP1, HJURP, HMGCR, HMGXB4, HOXA7, HOXC6, HSPBAP1, ICE1, ID1, ID2, ID2B, ID3, IER2, IER3, IER5, IFRD1, IMP3, ING3, INHBB,
INSIG1, INTS12, INTS6, IP6K2, IRS1, IRS2, IRX5, IST1, JADE2, JMJD1C, KANSL2, KBTBD2, KDM2A, KDM3A, KEAP1, KHDC4, KIAA0485, KIF15, KIF18A, KIF18B, KIF23, KIF2A, KIFC1, KIN, KLF10,
KLHL9, KMT5B, KNOP1, KPNA2, KRCC1, LCMT2, LEMD3, LOC728980, LOC730390, LRCH3, LRIF1, MACIR, MAD2L1BP, MAGEF1, MAK16, MAML1, MAP4K3, MAPK6, MARCHF7, MBD5, MBIP, MCL1, MCM10, MED17, MED23,
MED4, MED6, MED7, MEPCE, METTL18, MEX3C, MFAP1, MGAT2, MIEF1, MIS12, MNX1, MOAP1, MOSPD1, MPHOSPH10, MRFAP1L1, MRM2, MRM3, MROH7, MRPL46, MRPS30, MRTFB, MSANTD2, MSL1, MSL2, MTERF1,
MTERF3, MTF2, MTPAP, MYC, MYLIP, MYNN, N4BP2L2, NAT1, NBPF11, NBPF15, NCK1, NDC80, NDEL1, NDUFAF4, NEIL3, NELFA, NET1, NFE2L2, NFIL3, NFKBIA, NIF3L1, NMD3, NOC3L, NOL11, NOL8,
NOP2, NOTCH2NLA, NPY1R, NR3C1, NRBF2, NRIP1, NUFIP1, NUP153, NUP62, NXT1, OBI1, OFD1, OSBPL11, OSR2, OXSM, PAGR1, PALB2, PARP2, PAXBP1, PAXIP1, PCGF1, PDGFA, PER2, PEX11B, PGRMC2,
PIK3R3, PIKFYVE, PISD, PLAGL2, PLEKHF2, PLK1, PLK2, PNMA1, PNRC2, POGK, POGZ, POLD3, POLG2, POLR1C, POLR1G, POLR3B, POP7, PPM1B, PPM1D, PPP1R10, PPP1R8, PPRC1, PPWD1, PRDM4, PRKRIP1,
PRP4K, PRR15L, PTCD1, PTRH2, PUDP, PUM2, PUS1, QTRT2, RABGGTB, RAD54B, RANBP6, RBBP6, RBM15, RBM22, RBM23, RBM25, RBM39, RBM4, RBM5, RCL1, RCOR1, RDH14, RESF1, REV1, REV3L,
RFC4, RHOB, RIOK2, RIOX1, RIPK4, RLF, RMI1, RND3, RNF103, RNF111, RNF113A, RNF138, RNF139, RNF34, RNF38, RNF4, RPL17P36, RPP14, RPP38, RRS1, RSBN1, RSRC2, RYBP, S100PBP, SAC3D1,
SAP130, SART3, SCAF8, SCO2, SCYL3, SDHAF1, SEC24B, SEMA4C, SEPHS2, SERTAD2, SETD1B, SETD5, SHOC2, SIAH1, SIAH2, SIRT1, SIRT7, SLBP, SLC19A2, SLC25A32, SLC25A36, SLC30A1, SLC38A2, SLC61A1, SMAD7,
SMG8, SMNDC1, SMURF1, SOX4, SP3, SPEN, SRP19, SRSF4, SRSF7, SS18L1, SS18L2, STAM, STIL, STRN3, TAF4, TAF5, TAF7, TBC1D30, TBCC, TBK1, TBPL1, TEFM, TENT2, TENT4A, TFAP2A,
TFAP2C, TGIF1, TGIF2, TGS1, THAP10, THAP11, THUMPD1, TIGAR, TIMM9, TIPARP, TIPIN, TLK2, TM2D3, TMEM11, TMEM185B, TMEM186, TMEM223, TMEM243, TNFRSF1A, TOB1, TOB2, TOGARAM1, TOP2A, TOPBP1, TOPORS,
TPBG, TPTE, TRIB1, TRIB3, TRIM13, TRIM26, TRIM27, TRIM32, TRIM33, TRIM36, TROAP, TSC22D1, TSEN2, TSKU, TSPYL5, TTF1, TTK, TUBD1, TUFT1, TWNK, TXNIP, TYW2, UBC, UBE2C, UBE2G1,
UBL4A, UGCG, UIMC1, UNC50, URB2, USP1, USPL1, UTP3, VANGL1, VCPKMT, VEZF1, VPS37B, VPS37C, WDR26, WDR43, WDR73, WDR82, WEE1, WSB1, XBP1, XYLT2, YRDC, YTHDF1, YTHDF2, YTHDF3,
YY1AP1, ZBED5, ZBTB10, ZBTB11, ZBTB24, ZBTB5, ZC3H4, ZCCHC10, ZCCHC2, ZCCHC8, ZFAND5, ZIC1, ZKSCAN4, ZMIZ1, ZMYM1, ZMYM2, ZNF107, ZNF12, ZNF146, ZNF165, ZNF184, ZNF19, ZNF212, ZNF217, ZNF22,
ZNF239, ZNF263, ZNF267, ZNF273, ZNF281, ZNF302, ZNF322P1, ZNF408, ZNF410, ZNF451, ZNF468, ZNF623, ZNF7, ZNF85, ZNHIT6, ZZZ3

Study: GSE28662
